Mevastatin-1200 mg/kg in CMC-Rat-Kidney-1d
Rattus norvegicus, Enrichr library DrugMatrix

Set type: genes differentially expressed in rat or human cells and tissues after a compound
Resource: https://ntp.niehs.nih.gov/drugmatrix/

Up-regulated or higher (289):
Cyp2c6, Dpp7, Acta2, Nrep, Selenop, Rita1, Kcna2, Drd5, Col5a1, Ammecr1l, Slc22a12, Ctsh, Sult1c2a, Slc22a18, Ttc1, Rbbp7, Lage3, Anp32a, Tacr1, Rps17, RGD1563521, Rdh16, Cx3cl1, Olr1, Shmt2,
Acaa2, Sc5d, Kdelr1, Rps11, Grpel1, Btf3, Mrpl15, Map3k12, Zfp354a, Gstp1, Laptm4b, Kifc1, Tmem256, Pecr, Tmem205, Spock1, Ndel1, Coprs, Slc7a7, Hpn, Tmem126a, Tjap1, Gclc, Dusp2, Cotl1,
Irf2bpl, Prph2, Tsku, Rapsn, Rhoc, Tsc22d1, Scoc, Scn4a, Ndufb11, Slc6a18, Echdc2, Rad23b, Tob2, Myh9, Il2rb, Ly6g6c, Hacl1, Ephx2, Hrg, Hand1, Wbp2, Hadh, Pabir1, Coa5, Fbxo9,
Slc4a4, Khk, Nr2f2, Psmd3, Ltn1, LOC103690178, Degs1, Nlgn2, Ankrd37, Npm1, Fxr2, RGD1561181, Hcfc1r1, Chd4, Tmt1a, Per1, Pah, Top1, Col6a3, Tmlhe, Hao2, Eps8, Inhbe, Calml4, Nit1,
Gc, Med1, S100a16, Spon1, Cndp1, Babam2, Cox14, Rhoa, Gatm, Plekhb2, Plec, Gsta3, Glb1, Acadm, S100b, Akr7a3, Scnm1, Mmp2, Agxt2, Pxmp4, Bdh2, Sar1b, Slc25a45, Gga3, Slc37a4,
Mob2, Gadd45a, Glod5, Hspa5, Prpsap2, Rarres2, LOC302085, Ndufb8, Tmem252, Cltrn, Vps25, Fbln5, Perp, Nr1h4, Rnf114, Hal, Ccn2, Rin2, Maf, P4hb, Bgn, UGT1A6, Bri3, Decr1, Abt1,
Ceacam9, Palm2akap2, Cops4, Abtb2, Srrm2, Igsf11, Kmo, Cldn7, Thada, Nr0b2, Rnls, Herpud1, Zfp598, Tnfsf12, Muc17, Tbca, Nedd4, Cyp4b1, Lrp1, Vps51, Psma6, Akap4, Ltbp4, Kmt5a, Smad5,
C18h18orf32, Hmga2, Tmem14c, Fbxo6, Eif2s1, Sema6d, Msmo1, Nisch, Ndufs7, Iah1, Igfbp3, Tat, Retsat, Acaa1b, Galnt11, Popdc2, Cops9, Cnpy3, Mtmr11, Apoa2, Ppp1ca, Zfp469, Gpha2, Rrp7a, Slc22a1,
Rpl23, Nubp1, Slk, Mgat1, Banf1, Tln2, Adora3, Gldc, Phb2, Atp6v0b, Pnrc1, Eln, Crtap, Hrk, Cpt1a, Csrp1, Gna15, Agpat1, Sypl1, Lamtor1, Cxcl12, Cul3, Crb3, Samm50, Sert1,
Ctbp1, Mtarc2, Smim14, Cisd1, Klf9, Abhd14b, Cyp1a1, Brd2, Dlc1, Atp6v1c1, Papss1, Acadl, Fat1, Slc38a3, Fhl1, Nptxr, Rb1, Cbx6, Myo9a, Usp5, Kgd4, Idh3g, Wdr83os, Manf, Mmp9,
Anpep, Pfdn1, Ctdsp1, Rab5if, Rps19, Pgap6, Vamp2, Hspa8, Kdm5b, Mag, Inpp5b, Sptbn1, Selenof, Pdk2, Sfr1, Hoxa1, Rps20, Uso1, Chd3, Nap1l4, Sema6a, Foxm1, Kiaa0930, Shisa5, Upb1,
Fads1, Col4a5, Msrb1, Sdf2l1, Mrps5, Gal, Sap30bp, Bzw1, Tgm2, Nat8f3, Baat, Rmdn3, Sars1, Emc3

Down-regulated or lower (311):
Aadat, Acot9, Acp5, Acss2, Acy1, Adi1, Adss2, Ak3, Akr1a1, Akr1b1, Alas2, Aldh6a1, Amfr, Ankmy2, Ankrd10, Ankrd13c, Anxa1, Anxa5, Ap2m1, Apcs, Apoe, Apoo, Arhgap18, Arl2bp, Arpin,
Aspa, Atp2b1, Atp5f1a, Atp5f1c, Atp5f1d, Atp5mc1, Atp5mc2, Atp5pb, Atp5po, Atp6ap2, Atp6v0e2, Atp6v1a, Atp6v1f, Atrnl1, Bckdhb, Bkgd, Bnip3l, Bpgm, Bpnt1, Bsg, C13h1orf115, C1qbp, Ca2, Calb1, Calm2,
Calm3, Capn1, Ccdc47, Cd74, Cdh1, Cdo1, Cdv3l1, Chchd3, Chmp5, Chpt1, Churc1, Cib1, Clcnka, Clta, Cmbl, Cnn3, Col4a1, Commd8, Comt, Copb2, Cops2, Coro1b, Cox5a, Cox7b, Cr1l,
Cryab, Crym, Cs, Cwc27, Cxxc5, Cyb5b, Cycs, Cyp2e1, Dao, Dcxr, Ddc, Defb1, Dlat, Dnaaf9, Dnpep, Dpp4, Dstn, Dusp3, Dusp7, Dync1li2, Dynlt3, Ece1, Echs1, Eci3, Egf,
Ehd1, Eif3h, Eif4e, Emc10, Enpep, Epcam, Ephx1, Esd, Etfb, Ethe1, Etnk1, Ewsr1, Faap24, Fahd2a, Fam120a, Fbp1, Fh, Fmc1, Fn3k, Folr1, Fos, Fxyd2, Gabarap, Gars1, Gchfr,
Ggh, Glul, Gpx3, Grhpr, Gspt1, Gsta2, Gstt3, H1f0, Haao, Hadhb, Hdac6, Hexa, HIAT1, Hipk1, Hmgb1, Hnrnpk, Hnrnpm, Hprt1, Hsd11b2, Hspa4, Ibsp, Igbp1, Igfbp5, Ip6k1, Itgb1,
Itm2c, Kank1, Kiaa1191, Kifap3, Klc1, Klk1b3, Krt7, Lamp1, Lamp2, Lamtor2, Ldhal1, Ldhb, Lhpp, LOC690109, Lrp2, Lrpap1, Lrpprc, Lsm14a, Lypla1, Lyplal1, Lyz2, Manba, Mdh2, Mfn2, Mgat4b,
Mgp, Mif, Mpc1, Mpst, Mrfap1, Mrpl16, Mrpl53, Mrps35, Mxd4, Ndfip1, Ndrg1, Ndufa3, Ndufa5, Ndufb10, Ndufb7, Ndufs2, Ndufv2, Nek7, Nek9, Nme2, Nnt, Nudt4, Odc1, Osgin1, Pacc1,
Pank4, Park7, Pcca, Pdia3, Pgam1, Pgk1, Pitpnb, Plpbp, Pmpca, Pon2, Ppfibp1, Ppp1r18, Ppp1r1a, Ppp2cb, Prdx2, Prelid1, Prph, Prss8, Psenen, Psma1, Psmb3, Psmc2, Psme1, Ptpn11, Pttg1ip,
Rab11a, Rab29, Rack1, Raly, Ran, Ranbp1, Rbm39, Ren, RGD1564906, Rheb, Rida, Rnasek, Rnaset2, Rnf130, Rpl10, Rpl10a, Rpl29, Rpl32, Rpl39, Rpl6, Rps15, Rps6, Rps8, S100a4, Sdcbp,
Sdf4, Sdhb, Sephs2, Septin4, Sft2d2, Slc19a1, Slc22a2, Slc25a3, Slc25a4, Slc38a2, Slc39a8, Slc3a1, Slc5a1, Snn, Snrnp27, Snrpb, Snrpel1, Snw1, Sod1, Sostdc1, Sparc, Spp1, Spp2, Srsf5, Stard7,
Swi5, Tagln2, Taldo1, Tbc1d10a, Tcp1, Terf2, Tgoln2, Timm8a1, Tmem150a, Tmem183a, Tmem97, Tns1, Tomm20, Tpt1, Tsen34, Tspan3, Tst, Tubb4b, Ubl3, Ugp2, Umod, Uqcrc2, Uqcrh, Urod, Use1,
Vdac2, Vdac3, Vegfa, Wdr13, Wsb2, Xpo7, Ybx1, Ybx3, Zfp36l1, Zfp638, Zfx
